# Large-Scale Hdacs Option Shh GSE129512 3

Organism: Mus musculus
Source: Enrichr library RNAseq Automatic GEO Signatures Mouse
Set type: genes differentially expressed between conditions of a GEO RNA-seq study

Up-regulated or higher (250):
Ache, Adam9, Adm, AI854703, Akap6, Akt3, Aldoa, Ank2, Ankrd37, Anxa2, Apold1, Arhgap27, Arhgap29, Arl4c, Asrgl1, Atp1a3, Axin2, Bhlhe40, Bicral, Bnip3, Ca9, Camk1g, Card10, Ccdc170, Ccng2,
Cfap144, Chmp1b2, Chrm1, Cldn1, Clstn3, Cmip, Cmpk2, Cmtm8, Cngb1, Cnn1, Col2a1, Coro2a, Coro7, Coxfa4l2, Cpne2, Crispld2, Crocc2, Cyfip2, Ddit4, Dkk2, Dlg4, Dnm1, Dtna, Dtx1, Dusp4,
Dynlt3, Eepd1, Egln1, Egln3, Ehbp1, Elf4, Elfn1, Elfn2, Elmo2, Eno1, Enpp2, Entpd2, Hlf, Ero1a, Fam117b, Fam162a, Fbln7, Fbxo32, Fgf1, Fgfr1, Frmd4b, Fuca2, Gab2, Gadd45a, Galk1,
Gapdh, Gas6, Gas7, Gbp9, Gdpd5, Gipr, Gjb2, Gm12070, Gm16439, GM20388, Gm20431, Gm5537, Gm9790, Gpi1, Gprc5c, Grin2b, Gtpbp2, Gucy1a2, Gys1, Gzf1, Heca, Higd1a, Hk1, Hk2, Hmga1,
Hrh1, Hrk, Htr3a, Id1, Ier3, Ifitm10, Ikzf4, Il19, Insr, Itgal, Itpr3, Jag2, Jph1, Jph4, Kbtbd11, Kcnb1, Kcnq4, Kdm4b, Kdm5b, Lbh, Ldha, Loxl2, Lpin1, Lrp5, Ly86,
Man2a2, Map2k1, Lpcat4, Mdga2, Mgarp, Mindy2, Mov10, Mpp2, Mt3, Muc2, Mxra7, Myh14, N4bp3, Ncam1, Ndrg1, Neil1, Nfasc, Nkx3-1, Nrp2, Nyap1, P4ha1, P4ha2, Palld, Palm, Parvb,
Pbx2, Pcdhac1, Pcdhac2, Pde10a, Pde9a, Pdk1, Pfkfb3, Pfkl, Pgam1, Pgk1, Pgm2, Phlda3, Pik3ip1, Pipox, Pkm, Pkp2, Plekhg5, Plod2, Pnma8c, Podxl, Pou3f4, Ppme1, Ppp1r3c, Prex1, Prkcz,
Psd2, Pgf, Ptprf, Ptprj, Rab17, Rabgap1l, Radil, Rasa3, Rell2, Rflna, Rgs8, Rhbdf1, Rhobtb2, Rlf, Rora, Rps2-ps10, Rragd, Rrbp1, Rtn4r, Sapcd1, Sbf2, Scn5a, Sdk2, Selenbp1, Sema3g,
Sema6d, Sez6l, Sfmbt2, Sfrp4, Sgsm1, Sh3pxd2b, Sh3rf1, Shisa5, Slc12a4, Slc13a5, Slc1a3, Slc25a13, Slc2a1, Slc2a3, Slc44a2, Slc6a15, Snai1, Sncb, Sord, Spry1, Stag3, Steap3, Susd4, Swap70, Syn3,
Syngr3, Synpo, Syt2, Tbc1d30, Tbc1d8b, Tbl2, Tbx3, Tmem47, Tmem63b, Tmem86a, Tnpo2, Tpd52, Tpi1, Trim62, Ulbp1, Vegfa, Wif1, Wipi1, Zbtb7b, Zc3h6, Zdhhc9, Zfp362, Zfp395, Zfp516, Zmynd8

Down-regulated or lower (250):
4930453N24Rik, AC164883.1, Actb-ps1, Atg3, Atoh1, Atp5pf, Aven, Barhl1, BC085271, Bmi1, Bop1, Cd63-ps, Cdk2ap1, Chek1, Cisd2, Cmklr2, Coxfa4, Cplx1, Cxcr4, Cyc1, Ddx31, Dis3, Dnajc19, Fbxo22, Fhl3,
Gabbr2, Gm10075, Gm10182, Gm10247, Gm10269, Gm10566, Gm10653, Gm11191, Gm11380, Gm11619, Gm11643, Gm11824, Gm12109, Gm12136, Gm12346, Gm12466, Gm12468, Gm12503, Gm12583, Gm12630, Gm12632, Gm12643, Gm12726, Gm12842, Gm12912,
Gm12919, Gm12922, Gm13379, Gm13394, Gm13437, Gm13456, Gm13461, Gm13750, Gm13902, Gm14138, Gm14165, Gm14263, Gm14441, Gm15032, Gm15066, Gm15220, Gm15466, Gm15484, Gm15590, Gm15604, Gm15616, Gm15653, Gm15696, Gm15763, Gm15778,
Gm16061, Gm16073, Gm16210, Gm16494, Gm17136, Gm17190, Gm17228, Gm17669, Gm17909, Gm19027, Gm20379, Gm20900, Gm21399, Gm27046, Gm28437, Gm28438, Gm28659, Gm29228, Gm29257, Gm32158, Gm3617, Gm37009, Gm3835, Gm4366, Gm44024,
Gm44083, Gm44180, Gm45162, Gm4654, Gm4707, Gm4750, Gm4819, Gm4859, Gm4986, Gm5110, Gm5160, Gm5256, Gm5272, Gm5292, Gm5308, Gm5312, Gm5321, Gm5388, Gm5430, Gm5451, Gm5511, Gm5525, Gm5558, Gm5561, Gm5575,
Gm5764, Gm5778, Gm5822, Gm5835, Gm5844, Gm5845, Gm5846, Gm5869, Gm5921, Gm5967, Gm6030, Gm6044, Gm6071, Gm6112, Gm6266, Gm6291, Gm6335, Gm6341, Gm6368, Gm6421, Gm6443, Gm6520, Gm6564, Gm6579, Gm6881,
Gm6913, Gm7117, Gm7206, Gm7308, Gm7363, Gm7418, Gm7545, Gm7722, Gm7816, Gm7858, Gm8041, Gm8141, Gm8182, Gm8276, Gm8292, Gm8326, Gm8355, Gm8492, Gm8524, Gm8601, Gm8606, Gm8652, Gm8797, Gm8805, Gm8991,
Gm9081, Gm9083, Gm9097, Gm9367, Gm9423, Gm9431, Gm9436, Gm9521, Gm9645, Gm9658, H3f3c, Hmgb1-ps4, Hmgb1-rs17, Hspd1-ps3, Hspd1-ps4, Ifrd1, Ift27, Immp1l, Lsm8, Magoh, Mat2a, Mcm4, Med21, Mfap4, Mrps22,
mt-Atp8, Nbn, Ndufa5, Neto2, Nme-ps1, Nol11, Nup43, Pole4, Pou4f1, Qtrt2, Rab25, Rasgef1b, Rbis, Rbm8a2, Rgs13, Rnaseh2b, RP23-419K14.11, RP24-83E15.4, Rpl13-ps1, Rpl13-ps6, Rpl15-ps6, Rpl17-ps1, Rpl19-ps4, Rpl21-ps10, Rpl21-ps4,
Rpl23a-ps2, Rpl26-ps4, Rpl29-ps2, Rpl30-ps3, Rpl31-ps10, Rpl35a-ps7, Rps12-ps10, Rps12-ps24, Rps15a-ps4, Rps18-ps5, Rps2-ps11, Rps8-ps3, Rpsa-ps1, Rpsa-ps12, Rpsa-ps2, Rpsa-ps3, Rpsa-ps5, Senp1, Taldo1, Tbcb, Tpt1-ps6, Tubb4b-ps2, Txn-ps1, Ybx1-ps2, Zfp672

Study: GSE129512
